CRCGN016_MCF10A.WT.HP_24H:O17
Homo sapiens, Harmonizome dataset Carcinogenome Chemical Perturbation Carcinogenicity Signatures

cyanazine 32.8 um perturbation at 24 h in MCF10A.WT.HP (Carcinogenome)

Set type: small molecule perturbation
Association: gene-small molecule perturbation associations by differential expression of gene following small molecule perturbation
Measurement: gene expression by L1000 assay

Increased expression (36):
ACAA1, LAGE3, SPAG4, HBA1, KCTD5, TSEN2, WASF3, AGR2, TBX2, HBB, APBB2, CGRRF1, DHRS2, LSR, WIF1, NINJ2, SOCS2, ANKRD28, C1GALT1C1, SDHB, TBC1D31, TBPL1, GMFB, PTER, RMDN1,
IKZF1, HOXA5, CD53, PSMA3, ABL1, TFB1M, DNMT3B, ABCD3, METTL8, BPNT2, F8A2

Decreased expression (31):
- KRT14 (keratin 14)
- UFM1 (ubiquitin fold modifier 1)
- SLC7A5 (solute carrier family 7 member 5)
- SGK1 (serum/glucocorticoid regulated kinase 1)
- S100A8 (S100 calcium binding protein A8)
- TRIB3 (tribbles pseudokinase 3)
- JMJD6 (jumonji domain containing 6, arginine demethylase and lysine hydroxylase)
- CAB39 (calcium binding protein 39)
- NUSAP1 (nucleolar and spindle associated protein 1)
- ANXA2 (annexin A2)
- G3BP1 (G3BP stress granule assembly factor 1)
- ERC2 (ELKS/RAB6-interacting/CAST family member 2)
- KRT5 (keratin 5)
- TRAP1 (TNF receptor associated protein 1)
- CIAPIN1 (cytokine induced apoptosis inhibitor 1)
- TENT4A (terminal nucleotidyltransferase 4A)
- CPSF4 (cleavage and polyadenylation specific factor 4)
- MAD2L1BP (MAD2L1 binding protein)
- CRISP3 (cysteine rich secretory protein 3)
- NOTCH1 (notch receptor 1)
- ARID4B (AT-rich interaction domain 4B)
- KLHL21 (kelch like family member 21)
- NFE2L1 (NFE2 like bZIP transcription factor 1)
- SLC27A3 (solute carrier family 27 member 3)
- NLRP4 (NLR family pyrin domain containing 4)
- HLA-DRA (major histocompatibility complex, class II, DR alpha)
- ZNF768 (zinc finger protein 768)
- CEACAM6 (CEA cell adhesion molecule 6)
- FAN1 (FANCD2 and FANCI associated nuclease 1)
- LTK (leukocyte receptor tyrosine kinase)
- KRT15 (keratin 15)
